Organism: Homo sapiens
Source: Enrichr library LINCS L1000 Chem Pert
Set type: genes differentially expressed after treatment with a drug or compound
Resource: https://clue.io/

Up-regulated or higher (112):
- ACADL (acyl-CoA dehydrogenase long chain)
- AHCYL2 (adenosylhomocysteinase like 2)
- AKAP1 (A-kinase anchoring protein 1)
- ALAD (aminolevulinate dehydratase)
- ALAS1 (5'-aminolevulinate synthase 1)
- ALDH7A1 (aldehyde dehydrogenase 7 family member A1)
- ALOX15B (arachidonate 15-lipoxygenase type B)
- AMDHD2 (amidohydrolase domain containing 2)
- ANKRA2 (ankyrin repeat family A member 2)
- ANP32A (acidic nuclear phosphoprotein 32 family member A)
- ARHGAP28 (Rho GTPase activating protein 28)
- ARID1A (AT-rich interaction domain 1A)
- ASAP3 (ArfGAP with SH3 domain, ankyrin repeat and PH domain 3)
- ATP2B1 (ATPase plasma membrane Ca2+ transporting 1)
- ATP6V0E1 (ATPase H+ transporting V0 subunit e1)
- AURKA (aurora kinase A)
- BAIAP2 (BAR/IMD domain containing adaptor protein 2)
- BBIP1 (BBSome interacting protein 1)
- BBS9 (Bardet-Biedl syndrome 9)
- BEST2 (bestrophin 2)
- BIRC2 (baculoviral IAP repeat containing 2)
- C11orf71 (chromosome 11 open reading frame 71)
- C1orf35 (chromosome 1 open reading frame 35)
- C21orf91 (chromosome 21 open reading frame 91)
- CA12 (carbonic anhydrase 12)
- CA5BP1 (carbonic anhydrase 5B pseudogene 1)
- CACNA1D (calcium voltage-gated channel subunit alpha1 D)
- CACNB2 (calcium voltage-gated channel auxiliary subunit beta 2)
- CALCRL (calcitonin receptor like receptor)
- CAPN9 (calpain 9)
- CCDC144A (coiled-coil domain containing 144A)
- CCDC59 (coiled-coil domain containing 59)
- CCKBR (cholecystokinin B receptor)
- CCNA1 (cyclin A1)
- CCND2 (cyclin D2)
- CCR9 (C-C motif chemokine receptor 9)
- CD44 (CD44 molecule (IN blood group))
- CD8B (CD8 subunit beta)
- CDKN2A (cyclin dependent kinase inhibitor 2A)
- CDV3 (CDV3 homolog)
- CEP85 (centrosomal protein 85)
- CFLAR (CASP8 and FADD like apoptosis regulator)
- CGREF1 (cell growth regulator with EF-hand domain 1)
- CHIT1 (chitinase 1)
- CLEC16A (C-type lectin domain containing 16A)
- COCH (cochlin)
- COG5 (component of oligomeric golgi complex 5)
- COL18A1 (collagen type XVIII alpha 1 chain)
- COPS7B (COP9 signalosome subunit 7B)
- COPS8 (COP9 signalosome subunit 8)
- CPS1 (carbamoyl-phosphate synthase 1)
- CREBL2 (cAMP responsive element binding protein like 2)
- CRISP1 (cysteine rich secretory protein 1)
- CRTAP (cartilage associated protein)
- DHRS12 (dehydrogenase/reductase 12)
- DNASE1L3 (deoxyribonuclease 1L3)
- ELK1 (ETS transcription factor ELK1)
- EPHA3 (EPH receptor A3)
- ERBB3 (erb-b2 receptor tyrosine kinase 3)
- ESRRA (estrogen related receptor alpha)
- FAM53C (family with sequence similarity 53 member C)
- FBXO24 (F-box protein 24)
- GADD45A (growth arrest and DNA damage inducible alpha)
- GHR (growth hormone receptor)
- GNAQ (G protein subunit alpha q)
- GPD2 (glycerol-3-phosphate dehydrogenase 2)
- H2BC5 (H2B clustered histone 5)
- HBS1L (HBS1 like translational GTPase)
- HMOX2 (heme oxygenase 2)
- HSPH1 (heat shock protein family H (Hsp110) member 1)
- IGFBP1 (insulin like growth factor binding protein 1)
- IKBKE (inhibitor of nuclear factor kappa B kinase subunit epsilon)
- ISL1 (ISL LIM homeobox 1)
- ISOC1 (isochorismatase domain containing 1)
- ITGB3 (integrin subunit beta 3)
- KAT7 (lysine acetyltransferase 7)
- KHDRBS3 (KH RNA binding domain containing, signal transduction associated 3)
- LAMA3 (laminin subunit alpha 3)
- LOX (lysyl oxidase)
- MAP3K4 (mitogen-activated protein kinase kinase kinase 4)
- MELK (maternal embryonic leucine zipper kinase)
- MPIG6B (megakaryocyte and platelet inhibitory receptor G6b)
- NOTCH1 (notch receptor 1)
- NPAS2 (neuronal PAS domain protein 2)
- NPY (neuropeptide Y)
- NR2F6 (nuclear receptor subfamily 2 group F member 6)
- NSG2 (neuronal vesicle trafficking associated 2)
- PAGR1 (PAXIP1 associated glutamate rich protein 1)
- PKP3 (plakophilin 3)
- PLS1 (plastin 1)
- PMPCA (peptidase, mitochondrial processing subunit alpha)
- PNLIPRP2 (pancreatic lipase related protein 2 (gene/pseudogene))
- PRCP (prolylcarboxypeptidase)
- PRY (PTPN13 like Y-linked)
- PTMA (prothymosin alpha)
- RARB (retinoic acid receptor beta)
- SQOR (sulfide quinone oxidoreductase)
- ST3GAL6 (ST3 beta-galactoside alpha-2,3-sialyltransferase 6)
- STK10 (serine/threonine kinase 10)
- STX1A (syntaxin 1A)
- TAF7L (TATA-box binding protein associated factor 7 like)
- TEDC2 (tubulin epsilon and delta complex 2)
- TGM2 (transglutaminase 2)
- TJP1 (tight junction protein 1)
- TMED10 (transmembrane p24 trafficking protein 10)
- VCAM1 (vascular cell adhesion molecule 1)
- VWA7 (von Willebrand factor A domain containing 7)
- WWC2 (WW and C2 domain containing 2)
- XK (X-linked Kx blood group antigen, Kell and VPS13A binding protein)
- ZNF586 (zinc finger protein 586)
- ZNF862 (zinc finger protein 862)
- ZNF91 (zinc finger protein 91)

Down-regulated or lower (65):
EVI2B, HLA-DRA, ELAVL2, CSPG5, IFRD1, BBS4, MACF1, IFNA2, DDX3X, CYP2A7P1, SMNDC1, HOXB8, ARL4A, ASF1B, ALMS1, MMP1, HLA-DMA, BRAP, AHNAK, PCM1, HTR3A, JMJD6, CROCC, TBC1D9, EYA2,
HFE, DAXX, SGF29, ARAP2, CLCNKB, ICA1, USP14, TIPARP, PSMB10, CASP3, OGT, HAVCR1, ENC1, PTPRJ, CHD3, BBIP1, IGF2R, AOX1, ELK4, GPR137, DMAC2L, FHL2, STXBP1, DSP, ABHD2,
CEP76, MNAT1, MAOA, GPAA1, CISD1, ATOX1, GDI2, ATP4B, FXYD6, CALY, DTNA, RFX5, ADRB3, AP1M2, LINC01565

Set: CPC006 DV90 6H-vorinostat-11.1
